BRD-K81473043_-666_RMUGS_6.0_h_0.35_um
Homo sapiens, Harmonizome dataset LINCS L1000 CMAP Signatures of Differentially Expressed Genes for Small Molecules

Set type: small molecule perturbation
Association: gene-small molecule associations by differential expression of gene following small molecule perturbation
Measurement: gene expression by L1000 assay

Increased expression (45):
1060P11.3, ACSL5, ANK3, BAG3, BIN1, BST2, CACYBP, CDK6, CGRRF1, CHI3L1, DKK1, DLC1, DNAJA1, DNAJB1, HSPA1A, HSPA6, HSPB1, HSPD1, HSPE1, HSPH1, IFITM1, IFITM2, IFITM3, LAMC1, LAMP5,
LGALS1, NOSIP, P4HA2, PENK, PLEKHB1, PLK2, PTGES, QDPR, RBP1, RGS2, RNF114, RPA3, SERPINH1, SPATS2L, TENT5A, TGFBI, TMEM97, TOMM34, TSC22D1, WIF1

Decreased expression (54):
AK4, AKR1B10, ALDH5A1, ARG2, ATP6V1D, BCL11A, BGN, BLNK, CALML3, CD200, CD24, CD40, CD52, CD9, CIAO3, CORO1A, CPE, CST1, CXCL13, CYP3A5, DPYSL3, EZR, FGG, FHL1, GJA1,
HHEX, HPGD, ID4, IFNAR1, IGHM, INA, JAG1, KLK10, LCK, MEF2C, MSMB, MYH10, MYO1D, NINL, NPIPB3, PDLIM3, PDZK1IP1, PLPP3, RGCC, RHCG, RRAGD, RTN2, ST6GAL1, TCF4, TNS1,
TPD52, VCAN, VEGFA, XIST
